resveratrol-2865
Homo sapiens, Harmonizome dataset CMAP Signatures of Differentially Expressed Genes for Small Molecules

Set type: small molecule perturbation
Association: gene-small molecule associations by differential expression of gene following small molecule perturbation
Measurement: gene expression by microarray

Increased expression (98):
- SLC30A3 (solute carrier family 30 member 3)
- SAPCD1 (suppressor APC domain containing 1)
- HERC5 (HECT and RLD domain containing E3 ubiquitin protein ligase 5)
- ZCCHC24 (zinc finger CCHC-type containing 24)
- SHFL (shiftless antiviral inhibitor of ribosomal frameshifting)
- CDH6 (cadherin 6)
- IQSEC2 (IQ motif and Sec7 domain ArfGEF 2)
- APOM (apolipoprotein M)
- HSD3B1 (hydroxy-delta-5-steroid dehydrogenase, 3 beta- and steroid delta-isomerase 1)
- S100A8 (S100 calcium binding protein A8)
- BTNL8 (butyrophilin like 8)
- NRTN (neurturin)
- JAM3 (junctional adhesion molecule 3)
- KIR2DS1 (killer cell immunoglobulin like receptor, two Ig domains and short cytoplasmic tail 1)
- EZR (ezrin)
- KDM4B (lysine demethylase 4B)
- PLA2G4C (phospholipase A2 group IVC)
- ALB (albumin)
- ZKSCAN7 (zinc finger with KRAB and SCAN domains 7)
- ZNF518A (zinc finger protein 518A)
- BCL6 (BCL6 transcription repressor)
- PTCRA (pre T cell antigen receptor alpha)
- GZMK (granzyme K)
- RND1 (Rho family GTPase 1)
- VAMP1 (vesicle associated membrane protein 1)
- PLSCR4 (phospholipid scramblase 4)
- MMP2 (matrix metallopeptidase 2)
- EGFL7 (EGF like domain multiple 7)
- ITIH2 (inter-alpha-trypsin inhibitor heavy chain 2)
- FAM174B (family with sequence similarity 174 member B)
- TMEM144 (transmembrane protein 144)
- BAZ2A (bromodomain adjacent to zinc finger domain 2A)
- ZNF358 (zinc finger protein 358)
- BRF1 (BRF1 general transcription factor IIIB subunit)
- CHAC1 (ChaC glutathione specific gamma-glutamylcyclotransferase 1)
- SLC1A4 (solute carrier family 1 member 4)
- OR2F1 (olfactory receptor family 2 subfamily F member 1)
- CYLD (CYLD lysine 63 deubiquitinase)
- ATOSB (atos homolog B)
- SCNN1B (sodium channel epithelial 1 subunit beta)
- KIAA0319L (KIAA0319 like)
- RARA (retinoic acid receptor alpha)
- RAB6B (RAB6B, member RAS oncogene family)
- BDKRB2 (bradykinin receptor B2)
- MGAT3 (beta-1,4-mannosyl-glycoprotein 4-beta-N-acetylglucosaminyltransferase)
- VASP (vasodilator stimulated phosphoprotein)
- NUDT18 (nudix hydrolase 18)
- PCLO (piccolo presynaptic cytomatrix protein)
- SERPINI1 (serpin family I member 1)
- SLC1A7 (solute carrier family 1 member 7)
- SLC44A1 (solute carrier family 44 member 1)
- QTGAL (queuosine-tRNA galactosyltransferase)
- CDK18 (cyclin dependent kinase 18)
- INHBE (inhibin subunit beta E)
- SLC47A1 (solute carrier family 47 member 1)
- PCM1 (pericentriolar material 1)
- LTBP2 (latent transforming growth factor beta binding protein 2)
- HTR2A (5-hydroxytryptamine receptor 2A)
- DOCK5 (dedicator of cytokinesis 5)
- CBL (Cbl proto-oncogene)
- CES2 (carboxylesterase 2)
- BAHCC1 (BAH domain and coiled-coil containing 1)
- SLC7A11 (solute carrier family 7 member 11)
- AQP9 (aquaporin 9)
- ZFTRAF1 (zinc finger TRAF-type and ring finger containing 1)
- VPS37A (VPS37A subunit of ESCRT-I)
- CACNA1H (calcium voltage-gated channel subunit alpha1 H)
- CRMP1 (collapsin response mediator protein 1)
- ITGAL (integrin subunit alpha L)
- SPART (spartin)
- CA9 (carbonic anhydrase 9)
- RPS6KA2 (ribosomal protein S6 kinase A2)
- GPER1 (G protein-coupled estrogen receptor 1)
- EMID1 (EMI domain containing 1)
- TPMT (thiopurine S-methyltransferase)
- SYNE3 (spectrin repeat containing nuclear envelope family member 3)
- ADORA1 (adenosine A1 receptor)
- CHRNB1 (cholinergic receptor nicotinic beta 1 subunit)
- JHY (junctional cadherin complex regulator)
- ZMIZ2 (zinc finger MIZ-type containing 2)
- ZNF484 (zinc finger protein 484)
- HLF (HLF transcription factor, PAR bZIP family member)
- VLDLR (very low density lipoprotein receptor)
- STS (steroid sulfatase)
- ICA1 (islet cell autoantigen 1)
- DAAM2 (dishevelled associated activator of morphogenesis 2)
- DCTN1 (dynactin subunit 1)
- ALDH1L1 (aldehyde dehydrogenase 1 family member L1)
- SIPA1L1 (signal induced proliferation associated 1 like 1)
- SCAND2P (SCAN domain containing 2 pseudogene)
- RFPL3 (ret finger protein like 3)
- MOXD1 (monooxygenase DBH like 1)
- TAF6L (TATA-box binding protein associated factor 6 like)
- ARAP1 (ArfGAP with RhoGAP domain, ankyrin repeat and PH domain 1)
- DEFA4 (defensin alpha 4)
- TNFRSF10C (TNF receptor superfamily member 10c)
- SCAPER (S-phase cyclin A associated protein in the ER)
- OAS2 (2'-5'-oligoadenylate synthetase 2)

Decreased expression (98):
- ABCA11P (ATP binding cassette subfamily A member 11, pseudogene)
- AKAP12 (A-kinase anchoring protein 12)
- ALG12 (ALG12 alpha-1,6-mannosyltransferase)
- ANKRD40 (ankyrin repeat domain 40)
- APOBEC3B (apolipoprotein B mRNA editing enzyme catalytic subunit 3B)
- APOLD1 (apolipoprotein L domain containing 1)
- ARHGAP11A (Rho GTPase activating protein 11A)
- ARL15 (ARF like GTPase 15)
- ASPM (assembly factor for spindle microtubules)
- ATP8B2 (ATPase phospholipid transporting 8B2)
- BICRA (BRD4 interacting chromatin remodeling complex associated protein)
- BRINP3 (BMP/retinoic acid inducible neural specific 3)
- BUB1B (BUB1 mitotic checkpoint serine/threonine kinase B)
- C19orf73 (chromosome 19 open reading frame 73)
- CAPN15 (calpain 15)
- CCNB1 (cyclin B1)
- CCP110 (centriolar coiled-coil protein 110)
- CDC20 (cell division cycle 20)
- CDCA3 (cell division cycle associated 3)
- CENPE (centromere protein E)
- CLCN2 (chloride voltage-gated channel 2)
- CLIP1 (CAP-Gly domain containing linker protein 1)
- CUZD1 (CUB and zona pellucida like domains 1)
- CYP1A1 (cytochrome P450 family 1 subfamily A member 1)
- DEPDC1 (DEP domain containing 1)
- DLGAP5 (DLG associated protein 5)
- ECT2 (epithelial cell transforming 2)
- EEF1AKMT3 (EEF1A lysine methyltransferase 3)
- EPB41L5 (erythrocyte membrane protein band 4.1 like 5)
- EPHA4 (EPH receptor A4)
- ERCC4 (ERCC excision repair 4, endonuclease catalytic subunit)
- FLT4 (fms related receptor tyrosine kinase 4)
- GIT1 (GIT ArfGAP 1)
- GJA1 (gap junction protein alpha 1)
- GSTCD (glutathione S-transferase C-terminal domain containing)
- GTF2F2 (general transcription factor IIF subunit 2)
- H1-0 (H1.0 linker histone)
- H2AJ (H2A.J histone)
- H3C2 (H3 clustered histone 2)
- H4C3 (H4 clustered histone 3)
- HMMR (hyaluronan mediated motility receptor)
- HOXC13 (homeobox C13)
- HSD17B1 (hydroxysteroid 17-beta dehydrogenase 1)
- HYI (hydroxypyruvate isomerase (putative))
- IFT22 (intraflagellar transport 22)
- KIF14 (kinesin family member 14)
- KIF20A (kinesin family member 20A)
- KIFC1 (kinesin family member C1)
- KREMEN2 (kringle containing transmembrane protein 2)
- L2HGDH (L-2-hydroxyglutarate dehydrogenase)
- LMNB1 (lamin B1)
- LRP5 (LDL receptor related protein 5)
- LSM14B (LSM family member 14B)
- MBTD1 (mbt domain containing 1)
- MED4 (mediator complex subunit 4)
- METTL16 (methyltransferase 16, RNA N6-adenosine)
- MTA2 (metastasis associated 1 family member 2)
- NDC80 (NDC80 kinetochore complex component)
- NEK2 (NIMA related kinase 2)
- P2RY6 (pyrimidinergic receptor P2Y6)
- PDK1 (pyruvate dehydrogenase kinase 1)
- PDZRN3 (PDZ domain containing ring finger 3)
- PHC1 (polyhomeotic homolog 1)
- PIMREG (PICALM interacting mitotic regulator)
- PKN1 (protein kinase N1)
- PLK1 (polo like kinase 1)
- PRPF39 (pre-mRNA processing factor 39)
- PSRC1 (proline and serine rich coiled-coil 1)
- RAC3 (Rac family small GTPase 3)
- RHPN1-AS1 (RHPN1 antisense RNA 1)
- RPGRIP1L (RPGRIP1 like)
- SEC24B (SEC24 homolog B, COPII component)
- SLC20A2 (solute carrier family 20 member 2)
- SLC6A14 (solute carrier family 6 member 14)
- SMTN (smoothelin)
- SNX16 (sorting nexin 16)
- SP140L (SP140 like nuclear body protein)
- SPDL1 (spindle apparatus coiled-coil protein 1)
- STBD1 (starch binding domain 1)
- STEEP1 (STING1 ER exit protein 1)
- STX1A (syntaxin 1A)
- TANC2 (tetratricopeptide repeat, ankyrin repeat and coiled-coil containing 2)
- TBL1XR1 (TBL1X/Y related 1)
- TCERG1 (transcription elongation regulator 1)
- TEAD3 (TEA domain transcription factor 3)
- THRAP3 (thyroid hormone receptor associated protein 3)
- TIMM50 (translocase of inner mitochondrial membrane 50)
- TMEM115 (transmembrane protein 115)
- TMOD3 (tropomodulin 3)
- TROAP (trophinin associated protein)
- UBE2C (ubiquitin conjugating enzyme E2 C)
- UBE2S (ubiquitin conjugating enzyme E2 S)
- VGF (VGF nerve growth factor inducible)
- YY2 (YY2 transcription factor)
- ZBTB48 (zinc finger and BTB domain containing 48)
- ZCCHC2 (zinc finger CCHC-type containing 2)
- ZNF696 (zinc finger protein 696)
- ZNF747 (zinc finger protein 747)
